Set: Cysteamine (hydrochloride)_HepG2/C3A
Species: Homo sapiens
Database: Harmonizome dataset Tahoe Therapeutics Tahoe 100M Perturbation Atlas
Description: Cysteamine (hydrochloride) perturbation in HepG2/C3A cell line (Tahoe Therapeutics)
Set type: drug perturbation
Association: gene-drug perturbation associations by differential expression of gene following drug perturbation
Measurement: gene expression by RNA-seq

Increased expression (100):
SERPINA1 C3 SAMD4A AKAP12 IGFBP1 HIVEP2 SVIL ATXN1 GBE1 SERPINA3 AGAP1 TNS1 APLP2 GPC6 MYH9 MT2A TRIO PDLIM5 SPTBN1 PLCB1 KYNU NDRG1 LPP GRB10 SMAD3
IGF2 TIMP1 RAD51B DTNA POTEF CRIM1 PLOD2 FRMD5 VEGFA DST RPL3 CHST15 KIAA1217 SLC41A2 UACA PITPNC1 FMNL2 FLNB ABTB2 MACF1 ITGA2 FAM13A ITPR3 KIF1B MCL1
DIAPH1 RUNX1 P4HB GSE1 STC2 IGF2BP3 BNIP3 FLNA MSI2 AFF1 SEPTIN9 ASAP1 SPATS2L EEF2 DHRS2 MAGI2 PPARD IMMP2L HSPG2 TBC1D8 VMP1 DOCK5 SRRM2 PRELID2 FAM107B
DCBLD2 TBC1D22A AKAP13 ANKRD1 SPSB1 TTC28 FAM219A RASA2 EIF4B RNASEH2A RPL27 CCDC88A DSCAM NEDD4L SHB ACTR3 USP47 BRD2 ERN1 DENND1A ITCH SLC2A3 HPCAL1 DOCK4 PPP3CA

Decreased expression (100):
- APOB (apolipoprotein B)
- GPC3 (glypican 3)
- ACSL4 (acyl-CoA synthetase long chain family member 4)
- SERPINE1 (serpin family E member 1)
- TM4SF1 (transmembrane 4 L six family member 1)
- TPT1 (tumor protein, translationally-controlled 1)
- ERRFI1 (ERBB receptor feedback inhibitor 1)
- TRIM26 (tripartite motif containing 26)
- CP (ceruloplasmin)
- APOA2 (apolipoprotein A2)
- RPS24 (ribosomal protein S24)
- FBF1 (Fas binding factor 1)
- A2M (alpha-2-macroglobulin)
- HSP90B1 (heat shock protein 90 beta family member 1)
- ATP1B1 (ATPase Na+/K+ transporting subunit beta 1)
- EML4 (EMAP like 4)
- NKD1 (NKD inhibitor of Wnt signaling pathway 1)
- ELL2 (elongation factor for RNA polymerase II 2)
- RBM39 (RNA binding motif protein 39)
- TMEM123 (transmembrane protein 123)
- SLC6A14 (solute carrier family 6 member 14)
- HSPA5 (heat shock protein family A (Hsp70) member 5)
- STAU1 (staufen double-stranded RNA binding protein 1)
- FN1 (fibronectin 1)
- VPS54 (VPS54 subunit of GARP complex)
- RPL35A (ribosomal protein L35a)
- DLC1 (DLC1 Rho GTPase activating protein)
- TFPI (tissue factor pathway inhibitor)
- RPL34 (ribosomal protein L34)
- NPR2 (natriuretic peptide receptor 2)
- GPAM (glycerol-3-phosphate acyltransferase, mitochondrial)
- KDM3A (lysine demethylase 3A)
- PTMA (prothymosin alpha)
- SLC38A2 (solute carrier family 38 member 2)
- TMSB10 (thymosin beta 10)
- EHBP1 (EH domain binding protein 1)
- RRBP1 (ribosome binding protein 1)
- APOE (apolipoprotein E)
- PTCHD4 (patched domain containing 4)
- ITIH2 (inter-alpha-trypsin inhibitor heavy chain 2)
- VCL (vinculin)
- NCOA7 (nuclear receptor coactivator 7)
- PEG3 (paternally expressed 3)
- ITGB1 (integrin subunit beta 1)
- LYZ (lysozyme)
- RPLP0 (ribosomal protein lateral stalk subunit P0)
- FILIP1L (filamin A interacting protein 1 like)
- AHSG (alpha 2-HS glycoprotein)
- CALM2 (calmodulin 2)
- SCD (stearoyl-CoA desaturase)
- RPLP1 (ribosomal protein lateral stalk subunit P1)
- HIF1A (hypoxia inducible factor 1 subunit alpha)
- SNTB1 (syntrophin beta 1)
- ARL5A (ARF like GTPase 5A)
- PTTG1IP (PTTG1 interacting protein)
- AMBP (alpha-1-microglobulin/bikunin precursor)
- MDM2 (MDM2 proto-oncogene)
- RPS27A (ribosomal protein S27a)
- GNAS (GNAS complex locus)
- UBE2D2 (ubiquitin conjugating enzyme E2 D2)
- ARFGEF2 (ARF guanine nucleotide exchange factor 2)
- IRF2BP2 (interferon regulatory factor 2 binding protein 2)
- SELENOP (selenoprotein P)
- MBNL3 (muscleblind like splicing regulator 3)
- TM9SF3 (transmembrane 9 superfamily member 3)
- ROCK2 (Rho associated coiled-coil containing protein kinase 2)
- FTL (ferritin light chain)
- IER3 (immediate early response 3)
- ARL6IP1 (ARL6 interacting reticulophagy regulator 1)
- SLC38A1 (solute carrier family 38 member 1)
- KPNB1 (karyopherin subunit beta 1)
- NAP1L1 (nucleosome assembly protein 1 like 1)
- RSL1D1 (ribosomal L1 domain containing 1)
- RBM25 (RNA binding motif protein 25)
- HMGA2 (high mobility group AT-hook 2)
- STAT1 (signal transducer and activator of transcription 1)
- GCC2 (GRIP and coiled-coil domain containing 2)
- RAPGEF5 (Rap guanine nucleotide exchange factor 5)
- SCN9A (sodium voltage-gated channel alpha subunit 9)
- RPL31 (ribosomal protein L31)
- HNRNPU (heterogeneous nuclear ribonucleoprotein U)
- STK17A (serine/threonine kinase 17a)
- ZMYND8 (zinc finger MYND-type containing 8)
- CFB (complement factor B)
- RPS5 (ribosomal protein S5)
- GLG1 (golgi glycoprotein 1)
- RPL12 (ribosomal protein L12)
- RIGI (RNA sensor RIG-I)
- DDX5 (DEAD-box helicase 5)
- PNRC1 (proline rich nuclear receptor coactivator 1)
- PEBP1 (phosphatidylethanolamine binding protein 1)
- TMEM263 (transmembrane protein 263)
- KIF5B (kinesin family member 5B)
- RPL4 (ribosomal protein L4)
- LMAN1 (lectin, mannose binding 1)
- PEG10 (paternally expressed 10)
- HSPD1 (heat shock protein family D (Hsp60) member 1)
- ZFHX3 (zinc finger homeobox 3)
- CNOT2 (CCR4-NOT transcription complex subunit 2)
- MAP4K4 (mitogen-activated protein kinase kinase kinase kinase 4)
